Organism: Homo sapiens
Source: Harmonizome dataset CM4AI KOLF21J CRISPRi Gene Perturbation Atlas
Set type: gene perturbation
Association: gene-gene perturbation associations by differential expression of gene A following perturbation of gene B
Measurement: gene expression by RNA-seq

Increased expression (348):
ZNF502, DISP2, ZEB2, MYRF, KHDC1L, NCMAP, INPP1, RGPD5, CYP39A1, AOAH, CERS3, NOXA1, PCDHGA8, TGFBR3L, ZBTB42, TRPC6, FAM78A, WFDC8, ESR1, C1QTNF7, BMP8B, ARMC12, PTPN22, RAB31, ALOX15,
KCTD19, CLIC5, HAL, ADAMTS4, ICAM4, KASH5, ACOX2, CHMP2B, C17orf113, HPCA, OTP, GMFG, ATP2A1, PRCD, DUSP8, DIABLO, EXOC3L2, IL22RA1, SERPINA10, TNFRSF13C, SLC26A7, IL5RA, GRHL3, RXFP2, TXLNB,
DNAJC5G, LRRTM1, TM4SF5, HES7, TOMM20L, TM4SF20, PCDHGB3, MS4A4E, SCRT2, RASSF10, GSTM5, RGL4, BRINP3, TMEM79, AMDHD1, ACVRL1, MAGED2, IDUA, HEPHL1, OXT, B3GNT9, AVP, PTGS2, ATP1A4, TRPV3,
SMLR1, LYNX1, VSTM2L, PROB1, GJB5, PAX3, NPIPA8, BMP8A, GFAP, SFXN1, MID2, SLC23A3, PECAM1, TGFB3, KCNRG, CYP27B1, LIPT2-AS1, PELI2, ZNF441, OR51M1, IMPG2, SMTNL1, BST2, KCND3, BCO2,
DYNLRB2, HTR3E, GATA3, UBE2QL1, PRDM6, LRRN4CL, IFIT1B, C20orf203, CD8B2, TMEM272, CFAP206, ITPRID1, OTOA, BGN, UNC93A, ROPN1B, FKBP6, MGAT4C, BNC1, DNAAF1, FMO1, C9orf43, WDR93, BLNK, OR2A7,
DNAI2, CPED1, NKX3-1, OR2A25, CYP26C1, SYCP1, GUCA1C, P2RY6, OVGP1, AKAP3, XPNPEP2, TMPRSS11D, RNF17, ATP13A4, PCDHA5, MIP, SLC45A2, MRS2, IAPP, IL6, CACNA1S, CATSPER4, CKM, MAG, THPO,
SERTAD4, TUBA3D, RHOXF2, OAS3, NOTO, SLC22A9, MEIS1, APOB, PCDHGB4, PRTN3, LYZ, KRT7, LRRC43, CHCHD3, ALPK1, GAGE10, MYO3B, OXGR1, APOH, IDI2, HSD11B1, EPO, BHMT, SERPINB3, ABCA10,
TSPAN19, MRPL39, ANKRD33, TOPAZ1, ZMYND15, CD27, NGFR, OR56A1, ZNF541, GPR18, ANKRD53, P2RY14, GLRB, LIME1, GRIN3B, NEIL1, CNGB3, EMILIN3, ITGA11, BEAN1, LRRC17, LMOD2, OGT, RANBP3L, SYNE1,
THTPA, KCNS1, CXCR2, SPATA31E1, NANOGNB, B4GALNT1, GDPD4, PKDREJ, TCIRG1, ACSBG2, KLK7, SLITRK3, CNDP1, OXER1, GPRC5D, GALNTL5, KCNK10, CBR3, ADAM20, PPP1R3G, FRMPD1, PTPN7, THEM6, OR52N2, TMEM88,
ZNF396, NLRP2, LEP, SGCZ, SGCG, PROM2, METTL21C, FXYD2, GHRH, UFSP1, IL33, PHOX2A, GSDMA, CCDC166, NPY2R, KCNJ10, CYP2W1, TRPM5, AQP1, CCDC78, CCNA1, SLC36A2, CD80, FUT6, SLC30A10,
GOLGA8R, GPRC6A, SYTL3, NONO, CEP57, LIN28A, OTUD5, RHBG, ADRB2, CPLX4, TMOD1, ZNF512, PARP16, SETDB2, MAGI1, PRKRA, NUDCD1, EBF2, CRYBA1, NPM2, CMKLR2, KCNG2, TMPRSS11E, BEST1, PRPF8,
GARIN2, WDR82, JSRP1, KCNMB4, EGFL6, EXOC8, FIZ1, SFTPD, MMAA, SMAD9, SENP7, SULF2, EHD3, ZC4H2, GPR137B, PIGBOS1, NHSL3, NDUFAB1, CADM2, TUSC2, ZNF892, FGFR2, TPP2, SNAP47, ATIC,
BSCL2, TRPM3, PPM1F, ZDHHC2, PKIG, PFDN2, ARL13B, GOLPH3, TNFRSF21, SPATS2, EYS, NCBP3, JADE2, CENPP, ZNF730, FABP7, CASP3, XRCC4, TMEM87B, EIF2AK3, ADAMTS1, COL6A2, EXOSC1, NIP7, ACVR2A,
MAP3K20, SLC35F4, MT1H, APBA1, GPC6, TMEM218, PCDH11X, CSMD1, ZNF84, SLC1A4, SCRIB, CALM3, DIS3L2, CRABP2, CYB561D2, PRKG1, KRABD5, SERPINB9, HS6ST3, REEP4, RPP40, SLCO3A1, ATF5

Decreased expression (177):
PROK2, CDKL2, CRK, VAMP1, EFCAB13, BDNF, HSBP1L1, DAPK1, PRSS3, TNFAIP2, MMP19, JAKMIP1, HYKK, SOX10, KCNF1, TNK1, GSG1, TDRD7, BCL6B, NOP56, ALG13, NXN, HRK, TEN1, NT5E,
TRDMT1, ACAA2, C16orf86, RLN1, NTAN1, CR1, ZNF468, SNX31, SCN1B, PHF10, STUB1, NOTCH2, GDI1, NECTIN4, MAIP1, UBE2L5, SLC17A7, CCDC200, H3C12, SLC1A2, FAM185A, QTGAL, FBXO43, TLR3, CYP11A1,
DNAJC8, PIK3AP1, MCM3AP, JAG2, SCARF2, BCL9L, MAPK3, NCOA3, SMC1A, COMMD1, LLGL1, MAGT1, ZP3, H3-3B, MNT, WDR75, POR, FOXN2, CDK5R1, ZSCAN2, CSDE1, HSPA12A, SLC12A9, RICTOR, DHRS1,
L3MBTL1, COX6A1, RAPGEF5, CALN1, C9orf153, ANKRD10, SELENOH, SCRN1, THYN1, MRPL57, PYCARD, CLVS2, TRPC5, HCFC1, CUL1, GDAP1, RNF144B, ID3, SLC6A8, PLEKHA7, LRRC57, HSDL2, ANO6, PTOV1, PDIK1L,
ATG10, NKAIN2, ORC5, FURIN, KBTBD4, PTP4A2, OSBPL1A, TSACC, COL7A1, NMBR, SYT3, C5orf47, SFN, DPEP1, KCNIP2, RNF43, TMC5, FRAT1, CFAP43, KIF3C, FAM8A1, HSD17B4, ATF6, AKAP1, H2AC16,
RPN1, HACD1, PSMB4, ZNF331, CDCA7L, CDT1, LRRC37B, GRHL2, RABGAP1L, CHPT1, TCL1B, HEXA, TRIM27, INTS13, PTPRG, RAB13, SYNPO2, DCTN4, ANTKMT, SERINC2, NEMP2, TMED5, NOP14, PLPP5, GLIPR1,
MROH7, TMEM144, DENND6A, POMGNT2, CALHM6, MGAT5B, PARP12, CCL28, SLC26A5, ZC3H11A, SPMIP8, SLC5A2, PM20D1, MAPKAPK5, EPSTI1, PABPC4, HDAC10, NRBP2, C1QTNF6, CYP4X1, BMX, DIP2B, STX1A, MRPS26, PRCP,
PPP4C, RNPEP

Gene set: HIRA
histone cell cycle regulator. This gene encodes a histone chaperone that preferentially places the variant histone H3.3 in nucleosomes. Orthologs of this gene in yeast, flies, and plants are necessary for the formation of transcriptionally silent heterochomatin. This gene plays an important role in the formation of the senescence-associated heterochromatin foci. These foci likely mediate the irreversible cell cycle changes that occur in senescent cells. It is considered the primary candidate gene in some haploinsufficiency syndromes such as DiGeorge syndrome, and insufficient production of the gene may disrupt normal embryonic development. [provided by RefSeq, Jul 2008] (NCBI Entrez Gene Database, 7290)
